Organism: Homo sapiens
Source: Enrichr library LINCS L1000 Chem Pert
Set type: genes differentially expressed after treatment with a drug or compound
Resource: https://clue.io/

Up-regulated or higher (108):
ALDOB, HEBP1, CCHCR1, HLTF, SLC14A2, KCND3, CAPG, BGN, PTK2B, SLC35F6, CAV2, ENDOU, TAF1A, CACFD1, FAM163A, CAT, PAX8, CLDN15, ADCK2, FOXC2, SLC25A46, CLN3, PRPF18, BTN3A3, DCLK1,
AMZ2, CD86, ERLIN1, PROS1, CDHR1, CREB3L1, FAH, APBA1, CDKN2A, HNRNPH2, BBS4, LOXL1, USP14, DPT, CDC40, MELK, APMAP, SH3BP5, RPAP1, ACSBG1, NPAT, CD8A, CFH, EI24, PLPBP,
DPY19L4, ARPC2, DMWD, METTL4, CYP51A1, WASHC3, APBB2, HEG1, C6orf62, BMP10, GALR2, ESR1, HOXA11, UBQLN2, ARIH1, NOC2L, IL16, HLF, GOLGA2, PMM2, LOC100170939, NFKBIA, NOSIP, CCR3, HERC6,
EPOR, KCNK7, PNP, AHNAK, C1orf35, SMC1A, CCKAR, ARHGAP25, DDX31, DDB2, RBMX, HSPA13, BNC2, FAM234B, CASP1, BAG4, FBXO24, DERA, FAM131B, CPN2, HCG4B, CAPZA2, IFT122, ANKRA2, GNL3L,
GRN, MMP1, TP53, ATG9A, CRBN, SYNGR3, APOE, APOA1

Down-regulated or lower (70):
- AASDHPPT (aminoadipate-semialdehyde dehydrogenase-phosphopantetheinyl transferase)
- AHCYL2 (adenosylhomocysteinase like 2)
- AKAP13 (A-kinase anchoring protein 13)
- AKR1C1 (aldo-keto reductase family 1 member C1)
- ANK1 (ankyrin 1)
- ARL1 (ARF like GTPase 1)
- ASMT (acetylserotonin O-methyltransferase)
- ATP2A3 (ATPase sarcoplasmic/endoplasmic reticulum Ca2+ transporting 3)
- ATP5PO (ATP synthase peripheral stalk subunit OSCP)
- ATP6V1D (ATPase H+ transporting V1 subunit D)
- ATP9A (ATPase phospholipid transporting 9A)
- BCL6 (BCL6 transcription repressor)
- BEX4 (brain expressed X-linked 4)
- BMAL1 (basic helix-loop-helix ARNT like 1)
- CAPN9 (calpain 9)
- CASP10 (caspase 10)
- CCDC15 (coiled-coil domain containing 15)
- CDC14A (cell division cycle 14A)
- CLDN11 (claudin 11)
- CTTN (cortactin)
- CUL9 (cullin 9)
- CYP1A1 (cytochrome P450 family 1 subfamily A member 1)
- DBP (D-box binding PAR bZIP transcription factor)
- DENND3 (DENN domain containing 3)
- DNAJA2 (DnaJ heat shock protein family (Hsp40) member A2)
- DSN1 (DSN1 component of MIS12 kinetochore complex)
- DYNLL1 (dynein light chain LC8-type 1)
- EED (embryonic ectoderm development)
- EFHD1 (EF-hand domain family member D1)
- ETF1 (eukaryotic translation termination factor 1)
- FOXD2 (forkhead box D2)
- GABBR2 (gamma-aminobutyric acid type B receptor subunit 2)
- GNAS (GNAS complex locus)
- GPR161 (G protein-coupled receptor 161)
- H2BC8 (H2B clustered histone 8)
- HAX1 (HCLS1 associated protein X-1)
- IFT81 (intraflagellar transport 81)
- IGFALS (insulin like growth factor binding protein acid labile subunit)
- IL1R1 (interleukin 1 receptor type 1)
- IL22RA1 (interleukin 22 receptor subunit alpha 1)
- IRF5 (interferon regulatory factor 5)
- ITPR1 (inositol 1,4,5-trisphosphate receptor type 1)
- MIR9-1HG (MIR9-1 host gene)
- MNAT1 (MNAT1 component of CDK activating kinase)
- MTCL1 (microtubule crosslinking factor 1)
- NAV2 (neuron navigator 2)
- NET1 (neuroepithelial cell transforming 1)
- NRIP2 (nuclear receptor interacting protein 2)
- NRIP3 (nuclear receptor interacting protein 3)
- NRP1 (neuropilin 1)
- P2RY14 (purinergic receptor P2Y14)
- P2RY2 (purinergic receptor P2Y2)
- PPID (peptidylprolyl isomerase D)
- PPP1R14B (protein phosphatase 1 regulatory inhibitor subunit 14B)
- PPP1R26 (protein phosphatase 1 regulatory subunit 26)
- RAB5IF (RAB5 interacting factor)
- RADX (RPA1 related single stranded DNA binding protein, X-linked)
- RBCK1 (RANBP2-type and C3HC4-type zinc finger containing 1)
- RRN3 (RNA polymerase I transcription factor RRN3)
- SATB1 (SATB homeobox 1)
- STAT5B (signal transducer and activator of transcription 5B)
- UFM1 (ubiquitin fold modifier 1)
- WIPF2 (WAS/WASL interacting protein family member 2)
- ZNF132 (zinc finger protein 132)
- ZNF783 (zinc finger protein 783)
- ZNF79 (zinc finger protein 79)
- ZNF862 (zinc finger protein 862)
- ZNHIT2 (zinc finger HIT-type containing 2)
- ZNHIT3 (zinc finger HIT-type containing 3)
- ZNHIT6 (zinc finger HIT-type containing 6)

Gene set: CPC012 MCF7 24H-k784-3131-10.0
